Set: Fedratinib
Species: Homo sapiens
Database: Harmonizome dataset DeepCoverMOA Drug Mechanisms of Action
Link: https://pubchem.ncbi.nlm.nih.gov/compound/16722836
Set type: drug perturbation
Association: gene-small molecule associations by differential expression of gene following small molecule perturbation
Measurement: protein expression by mass spectrometry

High expression (99):
- PAH (phenylalanine hydroxylase)
- APOB (apolipoprotein B)
- LAPTM4A (lysosomal protein transmembrane 4 alpha)
- TMEM59 (transmembrane protein 59)
- NDFIP1 (Nedd4 family interacting protein 1)
- DHRS2 (dehydrogenase/reductase 2)
- NR4A2 (nuclear receptor subfamily 4 group A member 2)
- ITM2B (integral membrane protein 2B)
- NDFIP2 (Nedd4 family interacting protein 2)
- NR4A1 (nuclear receptor subfamily 4 group A member 1)
- NCOA4 (nuclear receptor coactivator 4)
- NBR1 (NBR1 autophagy cargo receptor)
- APLP2 (amyloid beta precursor like protein 2)
- TNFRSF10D (TNF receptor superfamily member 10d)
- ITM2C (integral membrane protein 2C)
- ANKRD22 (ankyrin repeat domain 22)
- MAP1LC3B2 (microtubule associated protein 1 light chain 3 beta 2)
- TAX1BP1 (Tax1 binding protein 1)
- IFNGR1 (interferon gamma receptor 1)
- ABTB1 (ankyrin repeat and BTB domain containing 1)
- PLEKHB2 (pleckstrin homology domain containing B2)
- HMGCR (3-hydroxy-3-methylglutaryl-CoA reductase)
- GINM1 (glycosylated integral membrane protein 1)
- APOE (apolipoprotein E)
- LRP10 (LDL receptor related protein 10)
- RNF149 (ring finger protein 149)
- TNFRSF10B (TNF receptor superfamily member 10b)
- SERINC1 (serine incorporator 1)
- SERINC3 (serine incorporator 3)
- ACVR2A (activin A receptor type 2A)
- UNC5B (unc-5 netrin receptor B)
- VASN (vasorin)
- APP (amyloid beta precursor protein)
- SQSTM1 (sequestosome 1)
- FDFT1 (farnesyl-diphosphate farnesyltransferase 1)
- PLD3 (phospholipase D family member 3)
- IDI1 (isopentenyl-diphosphate delta isomerase 1)
- MFAP3 (microfibril associated protein 3)
- MFGE8 (milk fat globule EGF and factor V/VIII domain containing)
- SERINC5 (serine incorporator 5)
- SDCBP (syndecan binding protein)
- LRP12 (LDL receptor related protein 12)
- UGCG (UDP-glucose ceramide glucosyltransferase)
- MAP2 (microtubule associated protein 2)
- SPINT2 (serine peptidase inhibitor, Kunitz type 2)
- LDLR (low density lipoprotein receptor)
- ULK1 (unc-51 like autophagy activating kinase 1)
- TPPP (tubulin polymerization promoting protein)
- SORBS1 (sorbin and SH3 domain containing 1)
- TSPAN3 (tetraspanin 3)
- GRN (granulin precursor)
- PCSK9 (proprotein convertase subtilisin/kexin type 9)
- CLK1 (CDC like kinase 1)
- NKD2 (NKD inhibitor of Wnt signaling pathway 2)
- TMEM248 (transmembrane protein 248)
- PDCD4 (programmed cell death 4)
- HS6ST1 (heparan sulfate 6-O-sulfotransferase 1)
- F2RL1 (F2R like trypsin receptor 1)
- CALCOCO2 (calcium binding and coiled-coil domain 2)
- SCD (stearoyl-CoA desaturase)
- AREG (amphiregulin)
- UBL3 (ubiquitin like 3)
- CARHSP1 (calcium regulated heat stable protein 1)
- IL13RA1 (interleukin 13 receptor subunit alpha 1)
- SQLE (squalene epoxidase)
- CLU (clusterin)
- ESPN (espin)
- F5 (coagulation factor V)
- CYP1A1 (cytochrome P450 family 1 subfamily A member 1)
- IL10RB (interleukin 10 receptor subunit beta)
- CDKN1A (cyclin dependent kinase inhibitor 1A)
- PNPLA2 (patatin like domain 2, triacylglycerol lipase)
- ZER1 (zyg-11 related cell cycle regulator)
- SARAF (store-operated calcium entry associated regulatory factor)
- SLC49A4 (solute carrier family 49 member 4)
- SERPINI1 (serpin family I member 1)
- GABARAPL1 (GABA type A receptor associated protein like 1)
- PTPRS (protein tyrosine phosphatase receptor type S)
- FGFR4 (fibroblast growth factor receptor 4)
- H1-10 (H1.10 linker histone)
- ZDHHC12 (zDHHC palmitoyltransferase 12)
- CASTOR2 (cytosolic arginine sensor for mTORC1 subunit 2)
- MSMO1 (methylsterol monooxygenase 1)
- IL6ST (interleukin 6 cytokine family signal transducer)
- CD81 (CD81 molecule)
- FAT1 (FAT atypical cadherin 1)
- CBARP (CACN subunit beta associated regulatory protein)
- ACVR1B (activin A receptor type 1B)
- FBXL20 (F-box and leucine rich repeat protein 20)
- OPTN (optineurin)
- ZCCHC24 (zinc finger CCHC-type containing 24)
- SLC38A2 (solute carrier family 38 member 2)
- RNF13 (ring finger protein 13)
- IRS2 (insulin receptor substrate 2)
- MTHFR (methylenetetrahydrofolate reductase)
- GABARAPL2 (GABA type A receptor associated protein like 2)
- HGFAC (HGF activator)
- FAM171B (family with sequence similarity 171 member B)
- JAK1 (Janus kinase 1)

Low expression (100):
- SYTL3 (synaptotagmin like 3)
- CDC25A (cell division cycle 25A)
- EPN3 (epsin 3)
- PCLAF (PCNA clamp associated factor)
- C14orf93 (chromosome 14 open reading frame 93)
- TNS4 (tensin 4)
- WDR76 (WD repeat domain 76)
- CCNA2 (cyclin A2)
- MCM10 (minichromosome maintenance 10 replication initiation factor)
- ARL14EPL (ARF like GTPase 14 effector protein like)
- TRIB1 (tribbles pseudokinase 1)
- RRM2 (ribonucleotide reductase regulatory subunit M2)
- PTTG1 (PTTG1 regulator of sister chromatid separation, securin)
- UBE2C (ubiquitin conjugating enzyme E2 C)
- AEN (apoptosis enhancing nuclease)
- SGO1 (shugoshin 1)
- DUOX1 (dual oxidase 1)
- FBXO5 (F-box protein 5)
- MELK (maternal embryonic leucine zipper kinase)
- EHF (ETS homologous factor)
- CDC25B (cell division cycle 25B)
- CCNA1 (cyclin A1)
- MLPH (melanophilin)
- ESCO2 (establishment of sister chromatid cohesion N-acetyltransferase 2)
- SCARA3 (scavenger receptor class A member 3)
- CLSPN (claspin)
- DONSON (DNA replication fork stabilization factor DONSON)
- SLF1 (SMC5/6 complex localization factor 1)
- ID1 (inhibitor of DNA binding 1)
- DTL (denticleless E3 ubiquitin protein ligase adapter)
- CDC20 (cell division cycle 20)
- KIF22 (kinesin family member 22)
- E2F7 (E2F transcription factor 7)
- TPX2 (TPX2 microtubule nucleation factor)
- CDC6 (cell division cycle 6)
- RAD51 (RAD51 recombinase)
- GMNN (geminin DNA replication inhibitor)
- E2F8 (E2F transcription factor 8)
- DDN (dendrin)
- ANLN (anillin, actin binding protein)
- ZGRF1 (zinc finger GRF-type containing 1)
- HOXB8 (homeobox B8)
- CDCA7 (cell division cycle associated 7)
- PLEKHG4 (pleckstrin homology and RhoGEF domain containing G4)
- HOXB4 (homeobox B4)
- TRAF5 (TNF receptor associated factor 5)
- KIF18A (kinesin family member 18A)
- CCNB1 (cyclin B1)
- EXO1 (exonuclease 1)
- NFE2L3 (NFE2 like bZIP transcription factor 3)
- CUEDC2 (CUE domain containing 2)
- PPRC1 (PPARG related coactivator 1)
- ERRFI1 (ERBB receptor feedback inhibitor 1)
- ARHGAP19 (Rho GTPase activating protein 19)
- RAD51AP1 (RAD51 associated protein 1)
- AURKA (aurora kinase A)
- TPGS2 (tubulin polyglutamylase complex subunit 2)
- TK1 (thymidine kinase 1)
- CDCA5 (cell division cycle associated 5)
- ZMYND19 (zinc finger MYND-type containing 19)
- HELLS (helicase, lymphoid specific)
- FOSL2 (FOS like 2, AP-1 transcription factor subunit)
- PIMREG (PICALM interacting mitotic regulator)
- MCPH1 (microcephalin 1)
- TCF3 (transcription factor 3)
- FUCA2 (alpha-L-fucosidase 2)
- C12orf57 (chromosome 12 open reading frame 57)
- NEIL3 (nei like DNA glycosylase 3)
- UHRF1 (ubiquitin like with PHD and ring finger domains 1)
- KIF18B (kinesin family member 18B)
- SDC1 (syndecan 1)
- CENPF (centromere protein F)
- WEE1 (WEE1 G2 checkpoint kinase)
- BORA (BORA aurora kinase A activator)
- PITX1 (paired like homeodomain 1)
- KIFC1 (kinesin family member C1)
- OBI1 (ORC ubiquitin ligase 1)
- CC2D2A (coiled-coil and C2 domain containing 2A)
- SOCS6 (suppressor of cytokine signaling 6)
- TFAP4 (transcription factor AP-4)
- CDT1 (chromatin licensing and DNA replication factor 1)
- FKTN (fukutin)
- ZNF507 (zinc finger protein 507)
- FOXM1 (forkhead box M1)
- PLK1 (polo like kinase 1)
- CYP24A1 (cytochrome P450 family 24 subfamily A member 1)
- MYC (MYC proto-oncogene, bHLH transcription factor)
- HOXB7 (homeobox B7)
- CASP4 (caspase 4)
- PLIN2 (perilipin 2)
- PHF19 (PHD finger protein 19)
- KDM4D (lysine demethylase 4D)
- NUSAP1 (nucleolar and spindle associated protein 1)
- PRC1 (protein regulator of cytokinesis 1)
- DYNLT2B (dynein light chain Tctex-type 2B)
- ZNF584 (zinc finger protein 584)
- NR1D2 (nuclear receptor subfamily 1 group D member 2)
- SLBP (stem-loop histone mRNA binding protein)
- BUB1B (BUB1 mitotic checkpoint serine/threonine kinase B)
- RARA (retinoic acid receptor alpha)
